# IRF3 KD HUMAN GSE50588 CREEDSID GENE 2817 DOWN

Organism: Homo sapiens
Source: ChEA3 benchmark signatures
Content: genes that go down after a single transcription factor is knocked out, knocked down or overexpressed (GEO study)

Genes (284):
ABCD3, ABT1, ABTB1, ACBD6, ACP2, ACTR5, ADCY10, ADGRE5, AGO1, AHI1, AP3M2, APPBP2, APPL2, ARF3, ARHGAP27, ARMCX3, ARRB1, ATP13A2, ATP5MG, BCAR3, BMP2, BRD7, BZW2, CCDC200, CCDC28A,
CCHCR1, CCPG1, CD53, CD55, CDCP1, CDK5, CEBPG, CEP57, CERS6, CFAP20, CHMP2A, CLDN10, CLEC17A, CLIC1, CLIC6, CMSS1, CPXM1, CRYBG1, CTSC, CUTA, CXXC5, CYB5D2, CYFIP2, DACT1, DBNDD1,
DCAF8, DDX10, DEAF1, DGCR8, DNAJB9, DOCK11, DPYD, DUSP13B, DXO, DYM, E2F1, ECD, EDC4, EID1, EIF2AK3, EIF2S3, EIF3B, EIF4G3, EMID1, ENG, EPB41L3, ERGIC3, ESRRA, EVI5, EXOC4,
FAM161A, FAT1, FBXO11, FCGBP, FEZ1, FGFR4, FGGY, FHL2, FLCN, FOXK1, GCAT, GDF15, GET3, GFOD1, GHDC, GID4, GLB1L, GLS, GOT1, GPAT3, GPATCH2, GPER1, GPR132, GPR137B, HAX1,
HDAC8, HEG1, HELLS, HHEX, HMG20A, HMG20B, HNRNPA2B1, HPCAL1, HSF2, HTATIP2, HYCC2, IARS2, ICE1, ICOS, ID2-AS1, IGLL1, IMPA2, IMPDH2, INTS7, IPO13, IRAK1, IRF3, ITGA4, ITIH1, ITM2C,
KAZALD1, KDM2A, KIDINS220, KNL1, KPNA3, LAMP2, LAPTM5, LAX1, LGALS3BP, LINC01102, LMAN2L, LRBA, LRRC59, LSM5, LTV1, MANF, MAP2K2, MAP3K12, MFHAS1, MMUT, MRFAP1, MRPS5, MYH10, MYO1G, MYO9B,
MZF1, NAA80, NCAM2, NEO1, NEUROG2, NFATC3, NFE2L2, NFKBIL1, NIPAL3, NME4, NMI, NMRK1, NRIP3, NSUN2, NUCKS1, OAZ2, OSER1, OTP, PALLD, PCIF1, PDCD6, PFAS, PHKG2, PIGV, PIM3,
PLEKHH3, PLIN2, PNKP, POLE, PPIB, PPP1R12C, PPP1R21, PPT2, PRKCH, PRPF8, PSMD8, PTCD1, PTGES3L-AARSD1, PYCR3, RAB11FIP2, RABL2A, RAPGEF2, REPS1, RFXAP, RHOT2, RNF114, RNPEPL1, RPL13, RPL29P2, RPL37,
RPS6KA4, RRAD, RRAGB, SALL2, SCARB2, SCYL1, SDC1, SDHA, SEC31A, SEPHS2, SERINC2, SFXN1, SGK1, SH3TC1, SHF, SLAMF7, SLC35A5, SLC35B1, SLC38A10, SLCO2B1, SLTM, SMAD7, SMARCB1, SMARCC1, SMG9,
SNHG17, SNORA12, SNORD35B, SNX25, SPCS1, SPN, SRCAP, SSH1, ST6GAL1, STK11, STK35, SUPT5H, SURF2, TADA3, TALDO1, TANGO6, TCF20, TCF25, TCTN1, TEC, TGFB1I1, THNSL1, THYN1, TICAM1, TIMM21,
TIMM44, TIMP1, TMBIM1, TMED10, TMEM214, TMEM38A, TMOD1, TNFSF11, TRA2B, TSC1, TTC3, TUBGCP4, TUFM, TXNDC11, UBE2K, UBE4B, UCHL1, UPF1, USP13, UTP11, VAV1, VMA22, WDR6, WSB2, ZBTB4,
ZFAND2B, ZNF146, ZNF215, ZNF451, ZNF580, ZNF76, ZNF768, ZNF830, ZNHIT2
